BD-33-HT38_0.1uM
Homo sapiens, Harmonizome dataset NIBR DRUG-seq U2OS MoA Box Gene Expression Profiles

Dose=0.1uM, Epacadostat, Highly Potent and Selective Indoleamine-2,3-dioxygenase 1 (IDO1) Inhibitor for Immunooncolog;Epacadostat is an investigational cancer drug.[1] Epacadostat is an inhibitor of indoleamine 2,3-dioxygenase-1) (IDO1).[1][2] targeting IDO1 (Novartis, 135564890)

Link: https://pubchem.ncbi.nlm.nih.gov/compound/135564890
Set type: drug perturbation
Association: gene-drug perturbation associations by differential expression of gene following drug perturbation
Measurement: gene expression by RNA-seq

Increased expression (144):
RPLP1, ELOB, RPS15, LAMTOR4, COX8A, LGALS1, COX6B1, RPS3, RPL36, UBB, HSPB1, C19orf33, S100A6, ROMO1, RPS26, COX5B, RPL18, RPS10, BOLA2B, RPL35, NDUFA11, UQCR11, ATOX1, S100A2, TMEM258,
RPS19, FES, NDUFB7, PSMB6, RPLP2, UBC, BLVRB, FAU, RPS9, PSMC3, NAA38, RPL8, MRPL52, S100A9, MZT2B, GSTP1, NDUFB9, C12orf57, RPS5, RPS27, RPL28, VPS28, COX7A2, MZT2A, NDUFA13,
LAGE3, ZNF593, NDUFA2, A1BG, BLOC1S1, TRMT112, NDUFAF8, NDUFB10, MRPL14, TSTD1, LSM7, SIVA1, POLR2L, PHPT1, NDUFA3, ANAPC11, COX6A1, RPL37A, CIAO2B, NDUFA9, UQCC2, MRPL41, KRT17, LMNA, GADD45GIP1,
MICOS13, MTLN, UBL5, POLR2E, NENF, LOC112694756, RPS16, PRDX5, CENPX, RPS28, DTYMK, TSPO, NDUFS7, RPL13A, RPS18, SELENOM, HSD17B10, POLR2I, FKBP2, DCTN3, TIMP1, NDUFB11, TMSB10, SERF2, UQCR10,
TIMM17B, EIF6, SLC12A5, PAXX, GAPDH, YIF1A, UBA52, AURKAIP1, MRPL13, ECI1, DDTL, ASL, CISD3, GUK1, RABAC1, TIMM10, METRN, ISG15, RNASEH2A, PTRHD1, NDUFS8, DDAH2, OXLD1, COMMD4, PFDN5,
SNRPD2, CENPM, SYNGR2, UBXN1, MCRIP1, PSMC5, FIS1, SLC16A6, POLR2J, SSNA1, TMEM9, RPL34, METTL26, NME1-NME2, MIEN1, ITPA, RPL35A, PRDX2, HIGD2A

Decreased expression (27):
NFKBIA RPL11 RXYLT1 LRRC37B RPS14 SAV1 RNF11 TARDBP RBPJ UBAP2 ALDH9A1 SF3B6 WTAP IFNGR1 CERS6 MYL6 PPDPF TOR1B COMMD3-BMI1 ZSCAN29 SPG21 ODF2 KIF5B CMTM3 BRF2
IFT54 LDHB
